Dapagliflozin ((2S)-1,2-propanediol, hydrate)_SW 1271
Homo sapiens, Harmonizome dataset Tahoe Therapeutics Tahoe 100M Perturbation Atlas

Dapagliflozin ((2S)-1,2-propanediol, hydrate) perturbation in SW 1271 cell line (Tahoe Therapeutics)

Set type: drug perturbation
Association: gene-drug perturbation associations by differential expression of gene following drug perturbation
Measurement: gene expression by RNA-seq

Increased expression (100):
WAC, TRIO, SETD5, TXNRD1, FNDC3B, TMEM123, UGCG, ITGB1, ERO1A, MATR3, RBM39, PUM2, ATP13A3, TOP2A, RNF145, TFG, KMT2E, HNRNPU, UACA, ERRFI1, OLA1, HSP90B1, THSD4, LCORL, TXNIP,
ECT2, IQGAP1, FXR1, SCD, COG5, PIAS1, SRP54, NCOA6, KIF5B, NBAS, ZNF292, PATL1, FAM13A, SGO2, HIF1A, AKAP10, MARCHF6, EIF1, DGKD, PDPK1, CNOT4, SCAF11, MBNL2, RERE, PHF20,
HBS1L, NUP58, DIAPH1, TRIP12, RAD23B, HNRNPA1, DNER, PHC3, SPNS1, GOLIM4, TPX2, HSP90AB1, UBE2D3, SPAG9, PDS5A, ELP2, SVIL, ELF2, RSRC2, NEMF, NCOR1, FHIP1A, JMJD1C, SRSF3, MORF4L1,
AXL, CCNC, SNX9, KDM3A, QKI, SARNP, FAM168A, CAPRIN2, TNPO1, GARS1, TPM3, MSN, ANXA5, ELL2, TUBB, IARS1, CSNK2A2, NT5C3A, ZBTB10, KPNB1, HNRNPM, CHD1, EXOC5, TM9SF2, LPP

Decreased expression (100):
- ZC3HAV1 (zinc finger CCCH-type containing, antiviral 1)
- GAPDH (glyceraldehyde-3-phosphate dehydrogenase)
- TMSB10 (thymosin beta 10)
- INTS6 (integrator complex subunit 6)
- ZSWIM6 (zinc finger SWIM-type containing 6)
- HMGA2 (high mobility group AT-hook 2)
- RIGI (RNA sensor RIG-I)
- KCNMA1 (potassium calcium-activated channel subfamily M alpha 1)
- PLOD2 (procollagen-lysine,2-oxoglutarate 5-dioxygenase 2)
- TAS2R14 (taste 2 receptor member 14)
- EGR1 (early growth response 1)
- RALY (RALY heterogeneous nuclear ribonucleoprotein)
- SAMD4A (sterile alpha motif domain containing 4A)
- ATXN1 (ataxin 1)
- AGAP1 (ArfGAP with GTPase domain, ankyrin repeat and PH domain 1)
- IMMP2L (inner mitochondrial membrane peptidase subunit 2)
- UBC (ubiquitin C)
- SERPINE2 (serpin family E member 2)
- HDAC9 (histone deacetylase 9)
- DST (dystonin)
- PRKCA (protein kinase C alpha)
- ABL2 (ABL proto-oncogene 2, non-receptor tyrosine kinase)
- ATM (ATM serine/threonine kinase)
- NUFIP2 (nuclear FMR1 interacting protein 2)
- AKAP9 (A-kinase anchoring protein 9)
- HIVEP2 (HIVEP zinc finger 2)
- GNAS (GNAS complex locus)
- TOP1 (DNA topoisomerase I)
- RPS27A (ribosomal protein S27a)
- FNIP1 (folliculin interacting protein 1)
- AP2B1 (adaptor related protein complex 2 subunit beta 1)
- S100A9 (S100 calcium binding protein A9)
- IFIT2 (interferon induced protein with tetratricopeptide repeats 2)
- TBCA (tubulin folding cofactor A)
- PTMA (prothymosin alpha)
- COL5A1 (collagen type V alpha 1 chain)
- RPL37 (ribosomal protein L37)
- ATG7 (autophagy related 7)
- KPNA4 (karyopherin subunit alpha 4)
- HNRNPC (heterogeneous nuclear ribonucleoprotein C)
- ZBTB20 (zinc finger and BTB domain containing 20)
- LRRFIP1 (LRR binding FLII interacting protein 1)
- AEBP2 (AE binding protein 2)
- SDCCAG8 (SHH signaling and ciliogenesis regulator SDCCAG8)
- GOLGB1 (golgin B1)
- SMYD3 (SET and MYND domain containing 3)
- ELOF1 (elongation factor 1)
- TIMP2 (TIMP metallopeptidase inhibitor 2)
- FOXO3 (forkhead box O3)
- KDM5A (lysine demethylase 5A)
- MAP4K4 (mitogen-activated protein kinase kinase kinase kinase 4)
- SCAPER (S-phase cyclin A associated protein in the ER)
- USP53 (ubiquitin specific peptidase 53)
- SQSTM1 (sequestosome 1)
- VCL (vinculin)
- CD55 (CD55 molecule (Cromer blood group))
- TTC17 (tetratricopeptide repeat domain 17)
- SIPA1L3 (signal induced proliferation associated 1 like 3)
- FUS (FUS DNA/RNA binding protein)
- CDK12 (cyclin dependent kinase 12)
- GLS2 (glutaminase 2)
- MPRIP (myosin phosphatase Rho interacting protein)
- RPL32 (ribosomal protein L32)
- TPT1 (tumor protein, translationally-controlled 1)
- DPYD (dihydropyrimidine dehydrogenase)
- TOM1L2 (target of myb1 like 2 membrane trafficking protein)
- NIPBL (NIPBL cohesin loading factor)
- POLR2A (RNA polymerase II subunit A)
- ARB2A (ARB2 cotranscriptional regulator A)
- ITSN2 (intersectin 2)
- RAI14 (retinoic acid induced 14)
- DYNC2H1 (dynein cytoplasmic 2 heavy chain 1)
- NABP1 (nucleic acid binding protein 1)
- RABGAP1 (RAB GTPase activating protein 1)
- TRPC1 (transient receptor potential cation channel subfamily C member 1)
- BRD2 (bromodomain containing 2)
- RAB10 (RAB10, member RAS oncogene family)
- CREBRF (CREB3 regulatory factor)
- WDR70 (WD repeat domain 70)
- ARHGAP26 (Rho GTPase activating protein 26)
- MTREX (Mtr4 exosome RNA helicase)
- BASP1 (brain abundant membrane attached signal protein 1)
- RPL27A (ribosomal protein L27a)
- RPS8 (ribosomal protein S8)
- OGT (O-linked N-acetylglucosamine (GlcNAc) transferase)
- AHNAK (AHNAK nucleoprotein)
- METTL16 (methyltransferase 16, RNA N6-adenosine)
- LRRC49 (leucine rich repeat containing 49)
- GABBR1 (gamma-aminobutyric acid type B receptor subunit 1)
- VIM (vimentin)
- CREBBP (CREB binding lysine acetyltransferase)
- SNX5 (sorting nexin 5)
- MYO10 (myosin X)
- RABGEF1 (RAB guanine nucleotide exchange factor 1)
- BAZ2B (bromodomain adjacent to zinc finger domain 2B)
- SRP72 (signal recognition particle 72)
- OSMR (oncostatin M receptor)
- APLP2 (amyloid beta precursor like protein 2)
- SPDYA (speedy/RINGO cell cycle regulator family member A)
- SETX (senataxin)
